Organism: Homo sapiens
Source: Harmonizome dataset Carcinogenome Chemical Perturbation Carcinogenicity Signatures
Set type: small molecule perturbation
Association: gene-small molecule perturbation associations by differential expression of gene following small molecule perturbation
Measurement: gene expression by L1000 assay

Increased expression (11):
- SPAG4 (sperm associated antigen 4)
- AGL (amylo-alpha-1,6-glucosidase and 4-alpha-glucanotransferase)
- MAP7 (microtubule associated protein 7)
- WFS1 (wolframin ER transmembrane glycoprotein)
- KLHL21 (kelch like family member 21)
- ADGRE5 (adhesion G protein-coupled receptor E5)
- EDEM1 (ER degradation enhancing alpha-mannosidase like protein 1)
- BAMBI (BMP and activin membrane bound inhibitor)
- HBB (hemoglobin subunit beta)
- TIMM17B (translocase of inner mitochondrial membrane 17B)
- PPARG (peroxisome proliferator activated receptor gamma)

Decreased expression (7):
- HIF1A (hypoxia inducible factor 1 subunit alpha)
- HAT1 (histone acetyltransferase 1)
- GDF15 (growth differentiation factor 15)
- TRIB3 (tribbles pseudokinase 3)
- HMG20B (high mobility group 20B)
- MEST (mesoderm specific transcript)
- THAP11 (THAP domain containing 11)

Gene list: CRCGN017_MCF10A.TP53.M_24H:K15
acrylamide 11.14 um perturbation at 24 h in MCF10A.TP53.M (Carcinogenome)
